# HD Down-Regulated Genes In Human Blood PMID29652574

Organism: Homo sapiens
Source: Enrichr library HDSigDB Human 2021
Set type: gene signatures collected for Huntington's disease research
Resource: https://www.hdinhd.org/

Genes (408):
APOL2, KMT5A, POP5, MZF1, QTRT1, SUPT5H, CYFIP2, SLC38A1, RNMT, DGCR6L, REPIN1, SKAP1, LCMT1, CLIC3, SYT11, ATG12, STK25, RETREG3, GAL3ST4, CDK2AP2, TYK2, SPTAN1, SF1, TFPT, MAL,
RHOT2, WDCP, CACNA1I, WDR74, FLT3LG, LRCH4, ANKZF1, KHSRP, MST1, GSDMD, SUV39H1, SIGLEC6, AFG3L2, ZNF836, ZBTB24, DYRK2, DCXR, PCNT, AMT, PPA2, CD248, NIPSNAP1, HGS, FOXJ2, USP19,
TRPV2, NADSYN1, PI4KB, SGSM2, FICD, IL4R, PIM2, TMEM214, GIMAP5, ATP5F1D, BRPF1, TUG1, CD33, DPY19L2P1, ASPSCR1, EIF3G, VEGFB, NFAT5, ZCWPW1, NQO1, RIPK1, DGCR6, LYRM4, MYOM2, POMT1,
SLC37A4, CYP4F3, SLC75A1, EEF2, PNKP, RPS28, GMPPA, ANKMY1, COX15, LRRC47, PUF60, ATXN2, CCNB1IP1, RNF220, KLF12, EVL, ABHD14A, CLCN7, MRTO4, IMPDH2, MATK, QARS1, NUDCD3, PSTPIP1, RMND5B,
SYMPK, BTBD2, GSTM3, SNUPN, ZBTB3, SLC9A8, EDF1, SPOCK2, TRABD, USP11, CXXC1, NOP53, SIGIRR, TPM2, UBE2G2, COQ3, INTS5, CCDC51, ZC3H3, R3HDM2, WDR73, HPCAL4, NAT9, MED16, SPTBN4,
NOP2, RAD9A, ZNF444, E4F1, LRFN3, DPY19L2, ZNF408, PRPF3, PNOC, ATG10, SP1, WDR6, MYO9A, CLPP, CPSF1, MARCHF6, LRRC20, TRIP6, ZBTB40, MRPL41, TOMM22, EML3, FKBP4, YAF2, ECHDC2,
UROS, BAP1, TNPO2, ZSWIM1, NUBPL, CSDE1, PGGHG, TCF25, PPRC1, PAF1, RALGPS2, CD7, SNRNP35, NDUFB11, ZNF266, POLR1B, SLC35C1, PEX16, MST1L, INTS1, ZNF841, MAGED1, RUSC1, ADA, LRRC14,
TAPBPL, CDC37, MCM7, COASY, XAB2, NR1D2, CA5B, PWWP3A, ATIC, NUMA1, ECHS1, CAMK4, MPRIP, TMEM204, POLRMT, CCDC106, SAMM50, NISCH, PNPO, PNPLA6, RAB40C, GLG1, ACAP1, GRAP, PLEKHM1,
CRELD2, ASB1, DCTN5, IL11RA, MYO9B, ZNF764, PQBP1, APOL1, GRWD1, LIME1, ZNF395, ARHGAP45, AP2A2, LZTR1, LCK, MAN2C1, THOC5, NFYB, MLEC, FBL, EIF4B, TCEA2, ZBTB48, TNFRSF14, LLGL1,
MMS19, GPRASP1, EZR, PCSK7, USP5, MVD, MBD4, TTC4, BMS1, ATP13A1, KAT2A, CFAP410, NDUFS8, PLCXD1, INTS11, CLN3, MAN2A1, MAPK13, CFLAR, SDF2L1, ZNF562, FCF1, SUPT16H, ZAP70, TRRAP,
TNIP1, DYNC1H1, RAB11FIP3, RBM6, RNPS1, TMC6, SPOUT1, AAK1, UBA7, CD96, TOMM40, SPN, GTF3C5, ARHGAP4, SNAPC2, CD247, SPG7, THADA, IRF6, B4GALT7, SYNJ2BP, FLAD1, MAN1B1, TATDN2, FBXO21,
CHMP1A, TAF6L, CD3E, CCR7, PSMC5, ITPKB, BIN1, DRG2, TUT1, ITGAL, HDHD3, FHIT, WDR18, NAT10, RPL18, ARHGEF2, TTLL12, HACL2, SORBS3, NOL6, TRAPPC6A, CD3G, LY9, SLC38A7, ATF7IP2,
ELP3, ZNF329, SNX6, EIF3L, TMEM131L, DBNDD1, RBM10, TSR2, PTP4A2, CES2, VPS4A, RASSF7, PHKA2, ARFGAP2, TIAM2, PIK3CG, CIC, PHGDH, RPS3, SLC12A9, SCAMP3, SNAPC4, GPR68, ENO2, AKR1B1,
ABLIM1, TIMM22, FAM50A, ITPR3, CD27, ALDOC, RANGAP1, LTBP3, ITGB7, CRY2, CTSW, KLHDC4, SEC24C, RABGAP1, BCL11B, RNF41, TAOK1, HIC1, IDH3B, BRD9, ATP6V1H, PTPRCAP, RPS16, ZNF324B, SHPK,
ZNF561, PRKCZ, LSG1, YIPF3, EPHB6, LRRN3, GANAB, PVRIG, RAD54L2, KCNMB3, ATP6V0E2, TXLNA, KLHL22, KLHL3, PCYOX1L, NCLN, TRMT61A, HARS1, ENTPD6, CYTH4, CD6, CAPZB, PCYOX1, ZNF324, RASSF1,
SLC5A6, LIG1, NDUFS7, RFC1, DEAF1, CUTA, MRPS10, POLD2, ENO3, PAFAH1B3, SMARCD1, MAP4K1, TOP3A, COPS7B, GNG7, PELP1, CYBC1, MFSD11, UBXN1, UGCG, DPY19L2P2, SPEG, PLEKHF1, ARAF, DNAJA3,
FXYD5, MFGE8, GRAPL, POLE3, DCAKD, DOP1B, ZNF267, KYAT1

Study: PMID:29652574
